Damnacanthal
Homo sapiens, Enrichr library LINCS L1000 Chem Pert Consensus Sigs

Set type: genes differentially expressed after treatment with a drug or compound
Resource: https://maayanlab.cloud/sigcom-lincs/#/Download

Up-regulated or higher (247):
NGRN, ZNF232, GAP43, PCSK6, ITGB3, TMEFF1, GK, SPRR3, ITGA6, TNFRSF12A, ALCAM, CAV1, ENOPH1, ID3, PPOX, FERMT1, MX1, RAP1GDS1, CXCL3, PLA2G12A, SERPINB1, DYNLL1, MMP3, SLCO3A1, TGFBI,
DLK1, TMEM47, HSD11B1, NDN, ADGRE2, TH, L1CAM, UCP2, NANOG, HSD17B2, LITAF, DLX2, GMDS, MAP7, MYBL1, CHMP6, TBCB, TUBB6, MTHFD1, HHEX, BZW2, TMEM45A, MOCOS, HNRNPD, WFDC1,
COL14A1, L1TD1, WDR77, CAV2, RANBP1, POLR3G, SERPINA7, BAX, TAC1, TCIM, UPP1, PLBD1, CRK, P2RX5, LIN28A, MAGEA3, NRIP3, RAPGEF5, PKP2, PLPP2, KLF6, STEAP3, SERPINB6, PBX3, BCAR3,
PLK1, COL9A3, IL13RA1, SLC39A8, MAP1B, CLIC4, ITM2A, NAV2, TENT5C, DKK3, POLR1E, KYNU, GINS2, PDE8A, BCL2A1, ISG15, MRPL57, SLC39A14, SDC2, CNN2, STC1, SET, STOM, SELENOW, REXO5,
PPT1, CNPY3, IDO1, TOR3A, IVNS1ABP, TSPAN8, DLC1, LEFTY1, SF3A3, FABP1, COX7C, LYZ, MYL9, GPR37, CTSE, FGF13, MCAM, LGALS4, STMN1, SYNGR3, TBX3, SLC35F2, S100A9, TOX3, RPAIN,
SQOR, LY75, FGL2, CYB561, LSM7, GUCY1B1, UBE2D3, KCNMB1, ACTC1, SLC25A13, MAB21L2, TNFSF13, POLR2I, SLC2A3, ITGAE, NDUFC1, CYP27A1, EIF5, FXYD5, AQP3, ENPP1, BMP6, USP6NL, MRPL18, RBP1,
CHN1, CD200, POGLUT2, PFAS, INA, STAR, AK4, RNF128, GAL, PEG3, GPX2, KLHL23, TSC22D2, LDB3, SYT1, ATP5ME, HK2, AREG, SHB, COTL1, PROM1, ATG3, LSM5, CPVL, TPPP3,
PEBP1, OSBPL3, RELN, TMEM176B, SPHK1, S100A8, ARL4A, SOCS2, FABP5, CCND1, BST2, ETS1, CTSC, CHN2, PERP, GATA4, SNRPG, NES, WNT5A, DIO2, HSPA8, BAG1, PNO1, TTLL7, MAGEA6,
TPBG, RND3, NPM3, CNOT4, NEBL, JMJD6, AKAP1, SRM, RRS1, AKIP1, RNF125, CEACAM5, VCL, MMP12, SAMHD1, IFI6, RGS3, PLAC8, EIF5A, TXNL4A, VSNL1, DNAJA3, MAGEA12, SERPINE1, PLP1,
CLIC1, HOMER3, RBPMS, COLEC11, DKK1, IDH2, PCSK1, PPA2, ACTG2, PGAM1, SEZ6L2, RBBP4, APOA2, DCUN1D4, IGFBP5, OPHN1, CASP4, ACP5, CTSS, DNAJC12, GREM1, PRPS2

Down-regulated or lower (246):
ABCA1, ABCC4, ACBD3, ACSL1, ACSL3, ADAMTS1, ADAMTS5, ADGRL2, ADH1B, AEBP1, AGR2, AKR1B1, AKR1C1, AKR1C2, AKR1C3, ALOX5AP, ANKRD10, ANKRD11, APPL2, ARHGAP29, ARHGEF3, ARHGEF7, ARID4B, ARMCX1, ARMCX2,
ARMCX3, ARMCX6, ASS1, ATRN, AZU1, B4GALT5, BBOX1, BCAM, BICC1, BPIFA1, BRD4, C1S, C3, CA12, CAMP, CAT, CCN2, CCR7, CD151, CD81, CDC42EP4, CDK19, CDK6, CFB, CIAO3,
CILP, CLIC5, COL5A2, COL9A2, CPM, CRISPLD2, CST3, CTSG, CYP1B1, DCN, DCP2, DDIT4, DEFB1, DLD, DSP, EGFL6, EGR2, EHF, ELF3, ELOVL5, EMX2, ENTPD4, F3, FABP4, FADS2,
FAM168B, FAP, FASN, FASTKD5, FBLN5, FBXO34, FHL1, FOLR1, FOXJ3, FXYD6, G6PD, GAB2, GABRP, GAS1, GFPT2, GJA1, GLRX, GOLM1, GOLT1B, GPRC5B, GRAMD2B, GRN, GSDME, GSTT2, HCLS1,
HECA, HERPUD1, HLA-B, HMGCS1, HNRNPH2, HOOK2, HPGD, ID4, IDI1, IGFBP2, IKZF1, IL32, IL6, IRS2, ISLR, ITGBL1, JAG1, JMJD1C, KBTBD11, KCNJ16, KCTD12, KRT14, KRT19, KRT7, KRT81,
LAPTM5, LDHB, LGR4, LIMCH1, LRRC15, LRRC17, LRRC32, LSS, LTF, MAGED1, MALL, MAMLD1, MATN2, MBOAT7, ME1, MFAP4, MFAP5, MGAM, MICAL2, MLF2, MPPED2, MS4A3, MSMO1, MTA1, NAV3,
NBPF10, NEK7, NEO1, NINJ2, NMT2, NOTCH2, NOTCH2NLA, NPRL2, PANK3, PAPPA2, PDGFRA, PDZD2, PDZK1IP1, PELI2, PGGHG, PKN1, PLEKHM1, PLIN1, PLSCR4, PLXNB1, PMM2, PNMA8A, POSTN, PPM1A, PRG2,
PRKCA, PTGER3, PTGIS, PTPRA, PTPRE, PTX3, QPCT, RABAC1, RABGAP1L, RANBP2, RBM47, RFTN1, RNASE3, RNF6, RRAS2, SCD, SCGB1D2, SCGB2A1, SCNN1A, SEMA3C, SERPINB2, SFRP4, SGPL1, SIRPA, SLC1A1,
SLC1A3, SLIT2, SNRPB, SPARCL1, SPON1, SPRED2, SPRY1, SQLE, SRPX, STK10, SVEP1, SYT17, TACC2, TACSTD2, TCEAL9, TCF7L2, TCTA, TGFBR3, THBS2, THBS4, TIMP3, TJP2, TMEM100, TMEM267, TNF,
TNIP1, TNS1, TPSAB1, TPSB2, TRAK1, TRIO, TSC2, TXNDC9, UBR4, UGCG, USP7, UXS1, VAT1, VLDLR, VTCN1, WT1, XYLT1, ZCCHC24, ZDHHC6, ZIC1, ZNF22
